GJB1
Homo sapiens, Harmonizome dataset LINCS L1000 CMAP CRISPR Knockout Consensus Signatures

gap junction protein, beta 1, 32kDa. This gene encodes a member of the gap junction protein family. The gap junction proteins are membrane-spanning proteins that assemble to form gap junction channels that facilitate the transfer of ions and small molecules between cells. According to sequence similarities at the nucleotide and amino acid levels, the gap junction proteins are divided into two categories, alpha and beta. Mutations in this gene cause X-linked Charcot-Marie-Tooth disease, an inherited peripheral neuropathy. Alternatively spliced transcript variants encoding the same protein have been found for this gene. [provided by RefSeq, Oct 2008] (NCBI Entrez Gene Database, 2705)

Link: https://ncbi.nlm.nih.gov/gene/2705
Set type: gene perturbation
Association: gene-gene associations by differential expression of gene A following perturbation of gene B
Measurement: gene expression by L1000 assay

Increased expression (250):
FGFR3, TXNDC9, CHKB, DLK1, PITX3, IMPA2, SERPINE2, RPA3, AGT, PLK1, AFP, VCAM1, AKR7A2, TMT1A, LAPTM4B, HS2ST1, ADD3, SIRT3, BEX1, ABCC4, DCXR, ZDHHC4, HMGN4, ID4, NSL1,
TLCD3A, HILPDA, APOA1, CA2, GSTM3, SCRG1, ANPEP, LSM6, COMMD8, PLA2G2A, CCNB2, ADI1, SPON1, CDCA4, GLUD1, SORD, GFAP, PRUNE2, CPVL, PRKACB, NRGN, AKR1C3, LIPT1, FAM162A, P3H2,
ELOVL6, CEP70, DHCR24, PRKCA, ETFB, TMEM38B, TEX30, NINJ2, APOA2, CLDN3, TMEM158, ABAT, ACSM3, SLC3A1, L1TD1, GMPR, CMC2, MAP7, SMCO4, SIRT5, SDC4, AK4, ALAS2, PITPNC1, NAT1,
KIF20A, PKIG, RAB20, DLEU1, RMI1, AMD1, AKAP7, HMMR, XPO7, AHSG, NIBAN1, HMGCS2, NEK2, MRPL16, PPP1R13B, CLCA1, ICAM2, NUP93, ALDH6A1, COL6A2, TBXA2R, SPINT2, BIRC5, PPBP, RNASEH2A,
CRYBG1, SKIC8, GLDC, PCSK1N, ZW10, FABP7, ITGAE, MT1F, RPP40, PSMB3, ACP3, HBD, SLC25A15, PSME1, GSTO1, DIRAS3, TNFAIP8, PCCB, INSIG1, SPC25, CHMP6, FASN, NKX3-1, NDUFA9, MTERF3,
TMEM187, TSPAN12, RPS4Y1, ECI2, RFC5, NUDT11, SERPINI1, PSPH, POGLUT2, OGFOD3, SDHAF3, SOX9, SELENOW, RLIG1, EFHD1, CDKN2C, TRAPPC3, LSM2, PAK1IP1, CEBPA, SPINK2, APOM, PPT1, NENF, TRAPPC4,
PRKD1, GAL, BCR, MAD2L1, SERPINA1, SMPD1, AURKA, DNAJC12, TSNAX, TECR, ELP4, TMEM126B, IGSF1, TEAD4, NANS, DOK5, CRIP2, FAM234B, HACD1, PEX5, TICAM1, PRIM1, HPN, DUSP22, CDC7,
SHLD2, COG2, CDKN1B, MCUR1, KCNE4, PDZK1IP1, NBL1, VBP1, BCAT2, NFE2L2, ELP5, GLRX5, HGSNAT, ADIRF, REXO5, DHRS2, CRYL1, NPTX2, TIMM9, COL6A1, MRPL17, HACL2, PSRC1, HBZ, TMEM106C,
IL17RB, FABP1, CPE, NPY1R, SALL2, PGAM1, GGPS1, FBP1, KCNJ16, GLB1, CGA, ATRAID, ALDH4A1, ASF1B, CETN2, GJA1, ACAT2, SUB1, QRSL1, COPS7A, PIMREG, ECI1, CCNE2, POLB, HPF1,
DYRK4, NEFH, SLC39A14, RAB4A, GPX1, MPC2, DIPK1A, ITM2C, COX16, MSMO1, UCHL3, CYCS, C1orf174, GPN3, MYCL, ARHGAP6, ORC4, MXRA7, CCNF, PLPPR1, RGS10, MATN2, DMAC2L, MRPL58, LGALS3

Decreased expression (250):
IFI27, NEAT1, XIC, SLC6A14, WIF1, CDKN1A, ADH1B, CYP4B1, SEMA3C, GPNMB, PCDH9, NFATC3, PPP1R15A, CXCL13, KLF6, POU2AF1, NBPF10, EGR1, CEACAM5, NPEPL1, CEACAM6, MECOM, ATF3, IKZF1, PALMD,
COL15A1, PLK2, CXCL8, CD55, RND3, MEF2C, TCN1, FRS2, MCL1, FABP4, HSPH1, DEFB4A, IRS2, RGCC, MYO1B, WSB1, FOSB, CCN2, SPRR3, MNAT1, PNN, IER5, KRT23, IFI44L, IVNS1ABP,
CCNA2, IRS1, CTSH, CCL19, SCARB2, HLA-DQA1, FMO2, APOD, DST, MDM2, DMXL2, CITED2, DUSP10, MCM2, CD163, YBX3, CLIC5, ALDH1A3, SIK1, EGFL6, GPRC5A, AGR2, KLF4, MVP, FBXW7,
MX1, G0S2, MARCO, ALDH1A1, GOLGA8A, ALDH3A1, CD40, MTUS1, XAF1, TRIM22, PLCB4, CAPN3, ARMCX1, TBC1D9, EPB41L3, CMAHP, SOX4, CNTN1, LAMA2, MAF, AKAP12, TPPP3, CEBPB, S100A11, UPK1B,
ROBO1, ACTA2, RAPGEF2, DDX42, ANO1, NELL1, FILIP1L, GNAS, GSDMB, AHNAK, TWIST1, GUSBP3, LAMP3, IKBKE, HBEGF, GCNT3, LAMA4, BTBD3, FMOD, FNDC3B, REV3L, RBM26, PAX5, CFH, NR4A2,
HECA, DDX21, CANX, USP6NL, SWAP70, DHRS9, GREM1, CAV2, IGF2BP3, CDK5R1, STAT6, ZNF281, USP9X, JMJD1C, HMOX1, RB1, DOCK9, MARCHF6, ANXA3, SECISBP2L, MGLL, CXCL9, PMAIP1, KLF5, TOB2,
LRRFIP1, ADGRL2, ZEB2, RSRC2, RAB11FIP1, ATP1A2, CEACAM1, TMC5, GADD45A, MMP10, TNNC1, PIP, PALLD, MCAM, TIPARP, DDX3X, C4BPA, GPR87, ZFAND5, SERPINB3, LCN2, RBM25, MIR22HG, RFTN1, CSF2RB,
TRAM1, RBMS1, COL5A2, BRD2, DNAJA1, FLRT3, AKAP9, ADAMTSL3, CES1, ELANE, RDX, ACKR3, RTCA, PIEZO2, ABCA8, ACTG2, SCD5, RPS27L, S100A9, MET, SETBP1, RGS13, BAZ2B, MLPH, TCF4,
RASGRP3, IDS, CLK4, NUSAP1, HSPA6, TSC22D2, PLXNA1, SNAI2, GULP1, SEMA6A, IDO1, AHSA1, LTBP2, CDH5, AOX1, RBM39, ZMAT3, ITIH5, PNISR, EIF6, FOXO1, SNAPC1, TCF15, TESC, ATF7IP,
VWF, TOP1, DCN, RRAGD, DNAJB2, EIF5, SLC7A11, RUFY2, IL1RN, SAMD9, RGL1, RGS1, SLC16A6, FUT1, TP63, ASNS, ADM, CTNNA1, UCP2, MEOX2, CHD1, ZNF638, LAMC2, CTSG, CUX1
